Obox1 Mesenchymal-To-Epithelial Mitigating Hyper-Proliferation GSE97859 4
Mus musculus, Enrichr library RNAseq Automatic GEO Signatures Mouse

Study: GSE97859
Set type: genes differentially expressed between conditions of a GEO RNA-seq study

Up-regulated or higher (250):
AC152063.15 Acta1 Acta2 Adam12 Adam8 Adamts5 Adamts1 Adm Aebp1 Alcam Angpt2 Angptl7 Ankrd1 Anpep Apoe Arhgap22 Arhgef40 Ass1 Atoh8 Atp1b1 Azin2 Bgn Bmp1 Bmp4 C1qtnf3 Cacna1h
Cand2 Cavin2 Ccn2 Cd248 Cdc42ep1 Cdh3 Cdkn1c Cers1 Chst2 Cited2 Clca3a1 Clcf1 Clip2 Cnn1 Coch Col10a1 Col11a1 Col16a1 Col18a1 Col1a1 Col2a1 Col4a1 Col5a1 Col5a3 Col7a1
Col8a1 Cotl1 Creb3l1 Crim1 Crlf1 Csf1 Cthrc1 Ctsb Ctxn1 Cxcl12 Dact3 Dbn1 Dennd2a Des Dkk3 Dlk1 Dnaaf9 Dysf Emilin1 Eno2 Epb41l1 Errfi1 F2r F3 Fblim1
Fgd3 Fgf7 Fgfr2 Fhl1 Fhl2 Fn1 Fosb Foxc1 Foxc2 Foxg1 Galnt18 Gap43 Rgs16 Gja1 Gjb2 Glipr2 Gm10231 Gm11223 Gm13552 Gm15772 Gm37009 Gm5855 Gm8494 Gpc1 Gpc3
Gpnmb Gpr149 Gpr153 Gpr176 Gprc5b Grem2 Hic1 Hmox1 Hoxa13 Hoxb9 Hspb7 Icam1 Ier5 Ier5l Igf2 Igfbp2 Igfbp5 Igfbp7 Il11 Il1rl1 Il4ra Inhba Inhbb Irag1 Itga3
Itga5 Jph2 Kcnab1 Klf2 Kpna2rt Krt7 Lgals3bp Lhx9 Lmcd1 Loxl1 Loxl2 Lpar1 Lrrc32 Ltbp1 Ltbp2 Ltbp3 Lyz2 Maf Maged2 Map1a Marcksl1 Masp1 Mcam Mdk Mfge8
Mgp Mn1 Mob3a Mogat2 Mrc2 Mrtfa Msx2 Mvb12b Myl9 Mylk Nab2 Ngf Nnat Npdc1 Nrp1 Nsg1 Olfml2b Orai2 Osr1 P4ha3 Pcdhgc5 Pdgfra Pdgfrb Peg3 Penk
Pkdcc Plat Plau Pld3 Plin4 Plod3 Plpp3 Postn Prg4 Prickle1 Prkar1b Procr Ptn Ptprn Ptx3 Qsox1 Rasa4 Rcn3 Rhob Rnps1-ps Rps18-ps5 Rps18-ps6 S1pr3 Scarf2 Sdc3
Sdc4 Selp Sema3a Sema3f Serinc2 Serpine1 Serpine2 Serpinf1 Sfrp2 Sgk1 Spp1 Shisa4 Slc16a3 Slc27a1 Slc4a2 Smad6 Smad7 Smoc2 Smtn Snai1 Sncg Sod3 Sorcs2 Sox4 Sox9
Speg Sulf1 Svep1 Syngap1 Synpo Tagln Tbx2 Tbx20 Tgfb1i1 Tgfb3 Tgfbi Thbs1 Tmcc2 Tmem150a Tnc Tnmd Tpm1 Tsc22d2 Unc5b Unc5c Vasn Whrn Wt1 Zfp703

Down-regulated or lower (250):
Samd10 Gltp Prelp Gm2427 Heg1 Bmp6 Gm9923 C1ra Ano1 Kank4 Efhd1 Tubb3 Vtcn1 Gnpnat1 Prss35 Ush1c Aqp3 Ctnnd2 L1td1 Cd34 Arap1 Itgb4 Rgs20 Ngef Plek2
Cxadr Slc35g1 Ubb-ps Tmem35a Cfh Nat8l Rbp1 Plekha6 Epop Dusp22 Als2cl Rpl30-ps10 Baiap2 Fbp2 Fkbp5 Trpv4 Hspa12b Lpl Wnt7a Pi16 She Podxl Rpl39l Gjb3 Akap7
Vma21 Mxi1 Adam23 Hmgxb4 Eif4a-ps4 Tnfrsf11a Srgn Rhpn2 Sema5b Ak3 Slc44a1 Aim2 Morc1 Gna14 Cyp2s1 Tbc1d24 Prrg3 Gm45062 Atp2a3 Sox13 Ly6a2 Elmod1 Avil Gm6166 Epb41l4b
Cobl GM10718 Adipor2 Akap19 Rpl9-ps6 Akr1c18 Apcdd1 Emc2 Mall Cyp4f39 Nt5c3 Notch4 Rpl15-ps6 Eva1c Ly6a Klk14 Zfp423 Arl4d Cd109 Mras Mindy3 Trnt1 Fignl2 Slc5a9 Cth
Papss1 Pnpla3 Slc1a5 Esyt3 Epha7 Gm12693 Slco1a5 Dcn Scg5 Rapgef4 Ces1f Hbb-y Dusp14 AIM1 Adgrd1 Gm44126 Gm29718 Msln Tmem184a Srp54a Klk10 Gm14388 Crabp2 Sox2 Galnt15
Arhgef3 Inava Pola1 Fam180a U90926 Krt13 Stmn2 Rps6-ps4 Sec61g-ps2 Fam110c Paics Nampt Gm10273 Ap1s3 Lama1 Abca1 Fgf18 Sbspon Ptges3-ps Tmie Pkp1 Gm7899 Tppp3 Lemd1 Maoa
Adh7 Hrh1 Scara5 Rflnb Gpr50 Idh1 St3gal6 C1s1 Nfe2l3 Lamb3 Mboat2 Tek Rab11fip5 Pcolce2 Mboat1 Pcyt1b Notum Gm7206 Asns Ugt1a6a Rdm1 Nefl Rpl22l1 Vat1l Lgals9
Fetub Cdh13 Anxa8 Tspan14 Tnfsf9 Ppp1r2-ps4 Ntn1 Zbtb7c Reep1 Mindy1 Parp12 Tspan15 Atp12a Susd2 Fam174b Adap1 Uchl5 Scd1 Pla2g7 Hck Cd55 Gm42674 Carnmt1 Slurp1 Serpinb8
Slc66a3 Tmem229b Tlx2 Add3 Nccrp1 Capn5 Lamc2 Ecscr Ces2g Sprr3 Nppb Ociad2 Tgm3 Polr3g Acsl5 Mal Copg2 Fgf4 Filip1 Gsta4 Aoah Smpdl3a Chmp4c Htra3 Pipox
Slc38a6 Rtn4r Iqgap2 Aldh3a1 Gm12751 Pde9a Kpna2 Pir Lama4 Chrdl1 Ceacam1 Gm15899 Stxbp3 Prorp Abhd17c Pde2a Mfsd6 Idi1 Lmbr1 Sat1 Grtp1 Tmc6 Osbp2 Homer2 Ifi209
